Silenced gene: LMTK3
Species: Homo sapiens
Database: CM4AI KOLF21J CRISPRi Gene Perturbation Atlas, Harmonizome

Up-regulated genes (186):
YIPF7, TBC1D28, TEX48, OCIAD1, CDHR5, SYDE1, LCN15, SPDYE2B, IL17D, SHC4, AZIN2, FOXD4L1, FCAMR, SLC39A10, SLC25A31, KRTAP10-6, SDHAF3, FGF6, CHADL, POTEF, PRAP1, SLC7A9, ALDH3B1, RP1, MYO7A,
FAM135B, KLK7, SF3B4, TMEM184A, LRP8, KCNJ15, VASP, PAQR7, RNF152, MAGEA12, PRRC1, CCDC166, GSDME, MNX1, LOC124903372, ZNF354A, NANOGNB, PSCA, FRMPD4, ZNF667, IL37, OCM2, KDELR3, DLX2, FAM228A,
HBZ, BDKRB2, NGB, GHRH, DNAI7, CIDEC, ACE2, TMEM191B, STAP1, KLHL29, ZNF280B, DDC, SMARCC2, TSGA13, ASZ1, CMTM5, CLEC5A, SYT5, CFAP119, CHRNA10, HRG, SWI5, KSR1, C14orf132, MOB3B,
PVALEF, SLC22A11, SLC31A2, RBM4B, RBM43, PCDHGA1, MTCP1, AWAT1, NPIPB9, CLEC2A, ATXN2L, CCR7, TLR6, GTF2A1L, MRAP2, SP140, PTPRC, UCP3, KCNRG, ERLN, TMBIM1, HENMT1, LBHD2, OPRK1, SLC5A12,
NME9, ZNF436, LANCL3, MYF6, PCMTD2, AREG, MYBPHL, POTEC, LIN52, HTR4, GSTA1, MTX3, ARIH1, RORB, FBXO40, FCER2, PTGER4, ADRA1B, SUN5, FAM180A, SNTN, MEOX1, PRSS53, ATXN1L, FGF21,
DQX1, ACKR5, CLDN9, PDC, THPO, GOLGA6D, FZD8, GREM2, DBH, PTGDR, PI16, ACSL5, SORCS1, DYNLL1, TNFRSF19, CD6, SLC6A17, DNMT3A, CLEC18B, S100G, HUS1B, LYZ, PCDHA8, GFI1, TBX15,
ADAM9, PSG3, NXPH3, PLET1, RGS8, TMEM156, FUT6, LRRN4CL, ADAT3, NPAP1, ATM, ELF1, GJB3, RAB31, GLS2, CEP295NL, SPATA45, ELOVL1, CCBE1, SELP, BRI3BP, ABCA4, ENOSF1, COMP, NME7,
KIF4A, BHMT2, TF, KISS1, MEP1A, OR2AJ1, OR1B1, FAM153A, C9orf40, MOG, PLN
